Organism: Mus musculus
Source: Enrichr library RNAseq Automatic GEO Signatures Mouse
Set type: genes differentially expressed between conditions of a GEO RNA-seq study

Up-regulated or higher (250):
1700007E05Rik, 9930111J21Rik2, AB124611, Abca3, Abcb9, Abcg1, Abhd18, AC182748.3, Acer3, Acot11, Acss2, Adcy6, Adgrg2, Agtrap, Akr1c13, Aldh2, Amn1, Ankub1, Anxa4, Anxa6, Dao, Apc2, Por, Arhgap26, Arhgef10,
Arid3a, Asphd1, Atf7ip, Atp6v1g1, Atxn7l1, AU022252, B4galt7, Bard1, BC030336, Camk2a, Ccdc78, Ccnd3, Cd101, Cd200r3, Cd209c, Cd47, Cd53, Cenph, Chac1, Cited2, Clca3a2, Clrn1, Cndp1, Col19a1, Crmp1,
Cyp11b1, Dcbld2, Dennd11, Dennd6a, Dhdh, Dhx58, Dlgap1, Dna2, Dnai4, Dnajc3, Dusp22, Dusp7, Efr3b, Eif2s3x, Elf2, Endou, Enox2, Enpp1, Epha4, Fads1, Fads2, Fdps, Fermt3, Fsd2, Gask1b,
Gdap1, Gm10134, Gm10408, Gm10447, GM10722, Gm13136, Gm13285, Gm13312, Gm14849, Gm14914, Gm15041, Gm16459, Gm20683, Gm20696, Gm2223, Gm26992, Gm28906, Gm3695, Gm42927, Gm43471, Gm4724, Gm4994, Gm5778, Gnat1, Gng2,
Gp6, Gpnmb, Grap2, H6pd, Hcn1, Helz2, Hemgn, Hsf2bp, Hvcn1, Hykk, Idh1, Ifi27, Igsf23, Il10ra, Il11, Il3ra, Impa2, Isg15, Isg20, Isoc2b, Itgam, Itpr3, Jaml, Kbtbd11, Kcnab1,
Kdm2a, Kdm5c, Kdm6a, Kif14, Kif18a, Klf13, Kremen2, Lactb2, Lair1, Lars2, Lman2l, Ly9, Lyrm9, Map3k1, Mbd4, Mboat1, Me2, Mgarp, Mgst2, Mical2, Mmel1, Mrap2, Msh3, Mthfr, Mtus2,
Myo7a, Ndufv3, Neu3, Nlgn3, Nlrc3, Npc2, Npl, Nsdhl, Nsun7, Oas3, Opcml, Oscp1, P4ha1, Paqr4, Pbdc1, Pcdhb13, Pcna-ps2, Pcyt1b, Pdk1, Pgap6, Pkmyt1, Plcl2, Plcxd1, Pld4, Pnrc2,
Ppm1h, Prex1, Prtg, Rapgef2, Retreg1, Rgs17, Rgs7bp, Ripk3, Ripply3, Rmi2, Rnf144a, Rph3a, Rpl22l1, Rsad2, Samd11, Samd15, Sash3, Sc5d, Scn2b, Scx, Sema4a, Serhl, Sgpp2, Slc22a19, Slc22a21,
Nat2, Slc41a2, Slc8b1, Slfn5, Smad3, Smco1, Smtnl2, Snx6, Soat2, Acat2, Sp100, Spc24, Sqle, Ssbp4, St8sia4, Tango2, Tbc1d14, Tcaf1, Tcf20, Tcf7l2, Teddm2, Tfcp2l1, Tgfbr3, Thbs1, Thsd7a, Tirap,
Tk1, Tmem156, Tmem263, Tmprss13, Tnfrsf1a, Tram1, Trbv15, Tsc22d3, Tspan14, Ttc38, Ttc7, Unc5cl, Utp14b, Vamp7, Vcf2, Vegfa, Vmn2r55, Vmn2r97, Wdr17, Wnt5a, Wt1, Xaf1, Zbtb38, Zfp459

Down-regulated or lower (250):
Stt3b, Atp11a, Nfkb1, Gm15429, Agr3, AI597479, Rgs12, Slc23a2, BC022960, Mmd, Lrig1, Intu, Cog2, Eea1, Oat, Lancl1, Dynlrb1, Pam16l, Wdr35, Odc1, Nfkbid, Ptger4, Zfp940, Spry1, Zc3h12a,
Rab8b, Cd82, St8sia6, Slc9b2, Esco1, Nr1d2, Mgat5, Tmem183a, Btg1, Pitpnm2, Kcnq5, 2410002F23Rik, Tprn, Fkrp, Zfp365, Zfp213, Cd81, Furin, Rps12-ps9, Bid, Ncoa7, Lrrc14, Tbc1d30, Bcat1, Gna15,
Maged2, Bspry, Srf, 4921509O09Rik, Cyp1b1, Cttn, Tacc2, Cd226, Tnfsf14, Man1a, Phlda1, Adamts6, Ptprs, Samsn1, Slc37a2, Ckmt1, S100a11, Mgmt, Tox, Slc61a1, Hccs, Apaf1, Msl3, Map3k8, Ier5,
Ttbk1, Pdcd1lg2, Avpr1a, Tnfrsf18, Hmgn1, Tnfrsf4, Hyi, Txndc12, Fndc10, Ptp4a3, Gata3, Glod4, Bcr, Ext1, Fgfrl1, Zfp750, Sema4c, Get3, Smarce1-ps1, Plscr1, Igf1r, Prag1, Bag1, Bbc3, Nfkbiz,
Zfp318, Arhgef12, Nmnat3, Rel, Arhgef3, Ube2q2, Polr2c, Tlr7, Pdia5, L3mbtl2, Galm, Gramd1a, Actg1, Abcb1b, Bhlhe40, Ei24, Lin7c, Cyp1a1, H2ac11, Ktn1, Synpo, Pard6g, Ddx3y, Slc19a2, Acad11,
Psrc1, Gtse1, Zmiz2, Gpsm1, Bmal1, Tspan13, Crtap, Acad8, Zfp36l1, Sesn2, Cd69, Map2k3, Kdm5d, Btaf1, Adarb1, Ahctf1, Dph1, Bzw2, Sh3gl3, Ppp1r14b, Tead1, Ddias, Xrcc5, Myl12a, Nfat5,
Triap1, Purb, Kdm2b, Trib1, Gsap, Ppt2, Rap2b, Ppip5k2, Eeig2, Suox, Prps2, Ehd1, Rilpl2, Ppp2r5d, Zfp874a, Inpp5b, Colgalt1, Zfp385a, Serpinb6b, Gm14308, Tnfsf4, Lzic, Anp32e, Map3k7, Dennd2c,
Kif1c, Zhx2, Gm14434, Garre1, Lad1, Elk3, Ptov1, Pomgnt1, Robo3, Ccr8, Ccdc50, Wipi2, Eif1b, Mapkapk2, Ergic1, Prrg4, Sh3rf1, Lrfn4, Mex3c, Zbtb33, Tnfaip3, Eif2s3y, Hps4, Tmsb4x, Tnfsf8,
Chsy1, Glipr1, Polk, Nr4a1, Slfn2, Itm2a, Asb2, Ap4s1, Gm12178, Capzb, Crem, Nfkb2, Pdcd1, Ahr, Mecr, Sidt2, Rhbdf2, Tmem63b, Dapk1, Vps72, Actg-ps1, Eif4a2, Sox12, Sla, B3galt6,
Pierce1, Niban1, Dph2, P3h1, Tbc1d4, Sar1a, Dglucy, Csnk1g1, Ercc5, Abcd3, Gne, Kit, Trav7n-6, Nfkbie, Alg3, RP23-220F20.2, Utf1, Pdgfb, Sms, Fah, Arrdc4, Zap70, Nfkbia, Ldhb, Etaa1

Gene list: Chromsomes Healthy B6 Males GSE139034 1
Study: GSE139034
